Organism: Homo sapiens
Source: Enrichr library LINCS L1000 Chem Pert
Set type: genes differentially expressed after treatment with a drug or compound
Resource: https://clue.io/

Up-regulated or higher (25):
- ACTA2 (actin alpha 2, smooth muscle)
- CCNG2 (cyclin G2)
- CDH1 (cadherin 1)
- CDKN1B (cyclin dependent kinase inhibitor 1B)
- CEBPD (CCAAT enhancer binding protein delta)
- COBLL1 (cordon-bleu WH2 repeat protein like 1)
- CRYBG1 (crystallin beta-gamma domain containing 1)
- EPCAM (epithelial cell adhesion molecule)
- FAS (Fas cell surface death receptor)
- GLUL (glutamate-ammonia ligase)
- HBP1 (HMG-box transcription factor 1)
- HMGB2 (high mobility group box 2)
- KLHL21 (kelch like family member 21)
- LGALS3 (galectin 3)
- LOX (lysyl oxidase)
- MAN2A1 (mannosidase alpha class 2A member 1)
- NEAT1 (nuclear paraspeckle assembly transcript 1)
- PTN (pleiotrophin)
- PXDN (peroxidasin)
- SFRP1 (secreted frizzled related protein 1)
- SPARC (secreted protein acidic and cysteine rich)
- TMT1A (thiol methyltransferase 1A)
- TRIM2 (tripartite motif containing 2)
- TSC22D3 (TSC22 domain family member 3)
- VAV3 (vav guanine nucleotide exchange factor 3)

Down-regulated or lower (20):
ACTN1 AKAP12 ALCAM BASP1 CDC25A CEACAM5 CEACAM6 CTPS1 DEGS1 DUSP4 EIF4A1 FOSB FOSL1 MYC SFN STMN2 TFF1 TFF3 TOX3 ZEB2

Gene list: LJP006 BT20 3H-GSK-2126458-0.12
